Gene set: Nf-Y Regulome Encode 2019 GSE151237 1
Species: Homo sapiens
Database: Enrichr library RNAseq Automatic GEO Signatures Human
Study: GSE151237
Set type: genes differentially expressed between conditions of a GEO RNA-seq study

Up-regulated or higher (250):
HDAC5, KLF9, TIMP3, HRH1, ZNF672, HROB, ATP2B4, TGFBR3L, XRCC3, PRTFDC1, PAG1, DDAH1, DENND3, OARD1, SNX8, ITGB3, CPM, SPOCK1, MOSPD1, SLC7A8, LRRC61, PHLDB3, IL6, SLC26A9, ITGA2,
MEAK7, SPHK1, CRISPLD2, KRT16P1, NFYC, ADCY10P1, TGFBI, SLC12A8, HKDC1, ARNT2, KLHL36, MAB21L3, LINC03040, SPRYD3, SORBS1, GPRC5A, AC005077.14, RNFT1, ITPR1, C5AR2, ADGRG1, BLM, DENND2C, IL1R1, SPINT2,
ATP8B1, CEMIP, JPH3, CRYBG2, CREG2, H2BC12, BMP6, TRPT1, FABP3, CRELD2, H4C8, SERINC2, B3GNT3, SERPINE2, PLAT, COL15A1, LGALS9C, RAET1E, ULK1, ARID5B, FGFRL1, B3GNT5, KRT15, C9orf152, PLEKHG2,
TRIM54, GBP1, TBC1D2, DCAF11, PLEKHH1, MFAP5, DMBX1, RP11-347C12.3, PPP2R3C, MAST4, BDKRB2, FCMR, TNS4, MASTL, SPDEF, ARHGDIB, DUSP16, SPTB, CTH, PTPRR, H2BC11, GABARAPL1, HERPUD1, DUSP1, DCBLD1,
FAM157A, CD22, DRC10, STK38L, PGAP3, NFYA, ACTG2, AL513122.1, CCNE2, SLC6A17, LGALS9B, TNFRSF21, PRIM1, TMC5, LMCD1, S100A14, THRB, DCAKD, C1orf116, H6PD, USP2, CREBL2, VWA7, SGTB, FOXO4,
C2orf42, LYPD3, A4GALT, DUSP5, ATXN1, DONSON, PER3, PRR5L, MN1, FUCA1, SPAG7, SLC6A19, HELB, PGAP2, TFF1, KIF3C, TGM2, RAB31, KRT13, SDF2L1, PEAR1, BTG1, GCNT3, RYR2, TRAF1,
KLHL38, HACL1, VKORC1, P4HA3, PGM2L1, ERRFI1, AKNA, RNF223, CGA, CDT1, PABIR3, BMP2, HNF4A, PLIN4, LZTFL1, PTPRH, CDH5, PCCB, SFMBT2, ERCC1, GSDME, KRT17, PALMD, FHL1, RP11-465B22.3,
BRCA1, GPNMB, KRT9, TNC, CREB5, ANO2, FER1L4, SAP130, RGL2, A2M, GALNT12, GPCPD1, DHFR2, MILR1, NCCRP1, MDFI, PLXNA2, AC234582.1, HSPA1L, SH2D2A, PRXL2A, MYO15B, CD83, HSPB3, RHOF,
MFGE8, PITPNC1, CREM, CD68, DGCR8, NUDT2, PDK4, SLC45A3, SLC51B, CCL20, VSIR, LRATD2, DSN1, LLNLF-173C4.2, C11orf86, SH3RF3, DCPS, SPOCK2, KRT16, TNXB, RGS2, CFAP184, AP5B1, SULT1A4, PDLIM5,
RETREG1, DISC1, PRG4, PRMT2IP, SMOX, USP11, CASP9, EPG5, H4C9, CNTRL, RBPMS, MGLL, KRT16P3, IER3, CITED2, AOX1, TPM1, IL18, MUC13, S100P, DUSP4, PHLDA1, ETV4, PIGA, ACSL5

Down-regulated or lower (250):
ABCB6, ACTR1B, ACY1, ADD1, ADI1, ADK, ADPGK, AGBL5, AGPAT5, AL513122.2, ALKBH7, AMPD2, ANKS3, ANP32E, APEH, ARL2, ARMC10, ATP5F1B, ATP5IF1, ATP6AP1, ATRIP, ATRX, AURKA, B4GALNT4, BIVM,
BLVRA, BST2, BTN2A1, C22orf39, C5orf22, CALR, CALU, CCDC66, CCNB1, CCNO, CCT3, CCT6A, CDC20, CDC23, CDCA8, CDKN2A, CKB, CKMT1A, CKMT1B, CKS1B, CLUHP3, CNNM3, CPT1A, CSAD, CTD-2116N17.1,
DCTPP1, DCUN1D4, DDX39A, DEK, DELE1, DHCR24, DLGAP5, DNM2, DOLPP1, DPH2, DPP3, DROSHA, EIF4G2, ELP6, ENSA, EPM2A, ESPL1, ETFB, FAM204A, FAR1, FDFT1, FDXR, FKBP10, FOXL2, G3BP1,
GDA, GDF11, GFUS, GLUL, GLYCTK, GMFB, GOLPH3L, GOT1, GSTT2B, GTPBP3, H2BC5, HEXIM1, HIBADH, HINT2, HLA-A, HLA-C, HMGB2, HMGB3, HMGCS1, HMGN2, HMGN3, HOXB6, HOXC6, HTRA1, IFITM3,
ILF2, INKA2, IVD, JMJD8, JPT2, KDM4A, KNOP1, KRCC1, LANCL1, LBHD1, LBR, LDHB, LGALS3BP, LMAN2L, LMO4, LPIN1, LPL, LRFN4, LYPD6, MACIR, MAF1, MAMDC2, MANF, ME2, MICA,
MNX1, MPDZ, MRPL32, MRPL41, MSLN, MSTO1, MTERF2, MTHFD1, MTOR, MXD4, MYO1E, MYO5C, MZT1, NAGLU, NCK1, NDUFS8, NEK2, NFYB, NME1-NME2, OSBPL9, P4HB, PAN2, PCLAF, PDIA4, PER1,
PFKM, PGP, PHF19, PHPT1, PHTF2, PIF1, PIM2, PIMREG, PLS3, PMF1, PNPO, POGLUT2, POGLUT3, POLR3K, PPP6R3, PRKCZ, PRMT1, PSAT1, PSMD4, PTPDC1, PYM1, QARS, QRSL1, RANGAP1, REEP3,
REEP4, RETSAT, RIDA, RNF5, RP11-123K3.4, RP11-977G19.10, RPLP0, RPS6KA1, RPS6KL1, RPSA, RRM2, RRP9, RTN4IP1, RUMY2, RUMY3, RUVBL1, SACK1D, SARS2, SCD, SIX1, SKA2, SLC1A1, SLC25A13, SLC35D1, SLC9D1,
SNPH, SOAT1, SPTSSA, SRP9, SS18, SSR4, STARD4, STEAP3, TCF19, THEM6, TKFC, TMEM135, TMEM230, TMEM243, TMPO, TOE1, TOR3A, TPRG1L, TPRN, TPST1, TRAF2, TRAF7, TRIM68, TROAP, TSPYL2,
TTC23, TUBA5P, TUBB4B, TUBB6, TYK2, TYMP, TYSND1, UBE2C, UNC93B1, USP13, VBP1, VIM, WARS1, WBP1, WDR18, WDR37, WDR46, WDR6, YIF1A, ZDHHC12, ZFYVE21, ZMYM3, ZNF556, ZNF687, ZXDB
